MRPL49
Homo sapiens, Harmonizome dataset CM4AI KOLF21J CRISPRi Gene Perturbation Atlas

mitochondrial ribosomal protein L49. Mammalian mitochondrial ribosomal proteins are encoded by nuclear genes and help in protein synthesis within the mitochondrion. Mitochondrial ribosomes (mitoribosomes) consist of a small 28S subunit and a large 39S subunit. They have an estimated 75% protein to rRNA composition compared to prokaryotic ribosomes, where this ratio is reversed. Another difference between mammalian mitoribosomes and prokaryotic ribosomes is that the latter contain a 5S rRNA. Among different species, the proteins comprising the mitoribosome differ greatly in sequence, and sometimes in biochemical properties, which prevents easy recognition by sequence homology. Pseudogenes corresponding to this gene are found on chromosomes 5q and 8p. [provided by RefSeq, May 2011] (NCBI Entrez Gene Database, 740)

Set type: gene perturbation
Association: gene-gene perturbation associations by differential expression of gene A following perturbation of gene B
Measurement: gene expression by RNA-seq

Increased expression (270):
PLVAP TRIM15 UGT1A3 DCAF4L1 GFRA3 NDST4 HES7 SMARCD2 TM4SF20 MYBPC1 MRPL55 NANOS2 PLIN1 CYP2A13 PIGZ LOX SBK3 LY86 NOTO FGD2 GPR55 FBXL8 NPPC OR52A5 PAX9
ARHGAP30 LRG1 LGALS4 PRR22 CFAP54 NWD1 HOXB7 MEIG1 KRTAP13-4 PRG2 ISLR2 GGN B3GNT8 MUC20 C8orf74 NFAM1 ADH1C GPR20 FLI1 SNTB2 TAL2 SLC39A5 UBE2U GUCY2F ACVRL1
GPR179 TMEM276-ZFTRAF1 ZAR1 OPRM1 GPR35 VN1R2 RHCG SRGN LMNTD1 SELL ZNF705D ABCA9 ERVW-1 CFAP65 CARMIL3 DRC5 OR56B2 CIMIP2A THSD8 FAM237A CPNE8-AS1 RPS21-DT NHERF4 H2BK1 FAM246C
MS4A5 PXDC1 GPR85 MTNR1B SECTM1 CPED1 HHEX FPR1 HBA2 SLC22A10 P2RY6 NRN1 AKAP3 GAPDHS CLIP4 NR1I3 ZAR1L OOSP1 ABHD15 PTH GLIPR1L2 GJD2 CFAP45 RPL13 KCNAB1
ZNF575 NTRK2 OR9Q1 EDN3 POF1B THTPA C2orf66 PLGLB1 KAZALD1 BPIFB1 FUT6 WFDC9 VTCN1 ADAM2 BDKRB1 MT1A ACKR3 MC5R WDFY4 CIDEA PCDHGB1 NPPA CCDC154 RORC ZMYND10
MYF6 PRSS51 CCL25 NIM1K IGFBP7 TBC1D26 ZNF703 SPATA4 EVPLL OR2L3 PPP1R3G CTSF MOG ROS1 SLA GREM2 HLA-G SPATA16 PCDHAC2 MAP10 LRRC24 PHOX2A KCNK15 DLX3 DMRT2
TECRL OR56B1 CLCA2 ANKRD2 RELN FCAR UTS2R NIPAL4 GDPD3 XCR1 RBM20 IL9R KCNH1 GNRH1 MYORG SFI1 CLDN5 FZR1 ZFHX2 UBXN8 CLP1 TRMU TAB3 PFAS PIGA
SLC16A9 TUBE1 GLS2 RPL30 ATP9A ZNF747 TRIM39 MFAP3 STEAP1 PPARGC1B BEND6 INA TMTC1 AOC2 GULP1 CRYZL1 CPEB2 STXBP1 PSME4 TGFBR2 SMIM14 COL11A2 CCNK TTC29 TTC8
KCNV2 SLC25A40 RNF112 BCCIP GOLGA6L10 TTC17 CAMK2B SFXN4 FMO2 NR2E3 GRK5 LDLRAP1 LACTB2 ESYT2 ZNF90 RAD50 NPC2 KCTD1 SMC6 NDUFA13 CTNNBL1 DMXL2 CLDN19 KIF1C CASK
DRAP1 CENPF HIGD1A PRSS3 GP1BA C3orf49 DUSP26 CHRNB4 MR1 SLC39A4 INTS8 GATM ECHDC3 CCDC146 SACK1F ZNF394 TSSC4 POLR3F LOXL3 POLR3K DNAH17 UAP1L1 H2BC11 SGCD EEF1D
AMPD3 EIF2AK4 TSN MICU1 RAB17 DIPK1B DYM RAB12 COMMD10 CCN2 CACNB2 TMEM184C AHRR MAP3K11 RFX3 GUK1 CYP2C8 GOLGA4 PCDH17 COBL

Decreased expression (139):
ICAM5, THRSP, SERF1B, PDGFRA, FBLN7, ZNF714, FOXP2, ZBTB42, SLC16A11, SHOX2, SFTPD, SNPH, PTGER2, ICAM4, HCST, CLNK, SHISA3, SERTM1, TNFSF4, B3GNT9, DPPA5, EPN3, MAMDC4, ADCK5, TRHR,
PCP4L1, TMPRSS2, HTR1B, SPRR2F, LYPD5, INSL6, BMERB1, EPOP, LOC122539214, LDAF1, MROH5, COX8C, ABCC8, TMED6, CCDC144A, FCGR2A, ENTPD3, RRH, TLR2, BHLHA9, LEF1, ZNF669, ZSCAN22, EMILIN2, PI15,
MRPL49, FASTKD5, FBXO15, NYAP1, ACSL3, ZNF598, HECW2, EDEM2, IGSF6, STOX1, ADAM28, HPDL, CSF2RA, DCAF11, SRSF3, KBTBD12, ACSL6, CLSTN2, MROH9, ANKRD13A, AS3MT, PLEKHF2, TMEM65, VWA2, SGCZ,
INKA2, PSMG3, SLC38A7, ERVH48-1, FZD5, TERF1, PEX2, NCEH1, RNF125, ASMTL, SNX15, TXNIP, MASP1, RAC2, LCA5, ACSM6, SCTR, INTS7, TLE6, IGSF23, RAMAC, HTR3A, TNC, NDUFAF5, MGARP,
SPTLC1, ARGLU1, NHLRC3, CCNDBP1, ITGAE, COL5A3, ADAMTS15, ZNF354A, ARID4B, USP42, LHFPL1, TMEM216, C2orf81, TBC1D2, DAG1, C13orf42, AGTRAP, XTBD1, DNAJC9, KLHL4, GSTO2, APOBEC3F, ACER2, SLC35D1, ALDH16A1,
EARS2, DCUN1D2, ZNF559, FAM228B, UFM1, CCDC86, IRX3, PUS1, PAGR1, SPCS3, RRBP1, LAMTOR3, CCDC127, CEP192
